NR1I3 KNOCKIN MOUSE GSE40120 CREEDSID GENE 3070 UP
Mus musculus (genes given as human orthologs), ChEA3 benchmark signatures

Content: genes that go up after a single transcription factor is knocked out, knocked down or overexpressed (GEO study)

Genes (240):
AACS, ABCB4, ABHD1, ABHD14B, ACAA2, ACACB, ACAD11, ACADS, ACAT1, ACOT1, ACOT12, ACOX1, ACSL1, ACSM3, ACSS2, ACY3, ADH4, ADI1, ADIPOR2, AK4, AKAP1, ALAS2, AMACR, AMDHD1, ANG,
ANXA11, APOB, APOC2, ARSA, ASGR2, ASIC5, ASPDH, ASS1, BCL6, BCL7C, BHMT, BNIP3, C8A, C9, CADM4, CARMIL1, CASP6, CASP8, CAT, CEACAM1, CEBPA, CFHR2, CHAC1, CHDH, CIDEB,
CLDN2, CLEC2D, CLPX, CMTM6, COL18A1, COMT, CPOX, CPT1A, CROT, CRYZ, CTSE, CXCL1, CXXC5, CYB561, CYP7B1, CYP8B1, DDHD2, DDX59, DECR1, DEDD2, DEXI, DMBT1, DNAJC12, DPYD, DSP,
ECH1, ECI2, EGFR, EHHADH, ELOVL5, ENPEP, ENPP5, EPHX2, EPPK1, ETFDH, EXTL1, F11, FAABTP, FABP1, FABP5, FASN, FBP1, FITM1, FOXQ1, FXYD1, G0S2, GAMT, GCDH, GCK, GDE1,
GDPD3, GLUL, GNAT1, GPAM, GPR146, GRPEL2, GULOP, GYS2, HAAO, HADH, HADHA, HAL, HAMP, HAO1, HES6, HGFAC, HMGCS1, HMGCS2, HNRNPH2, HSD17B4, HSD17B6, HSD3B2, HSD3B7, HSDL2, HYI,
IAH1, IDI1, IGF1, IGFALS, IL1RAP, INHBE, ITIH2, ITIH3, KLF10, KLKB1, L3HYPDH, LAD1, LDHA, LGALS4, LGALS8, LONP2, LPIN1, LRP1, LRPPRC, MACROD1, MCM10, ME1, MGLL, MID1IP1, MMD,
MPDZ, MTARC1, MTIF2, MVD, NAT8, NDUFAF1, NNT, NOTUM, NREP, NSDHL, NUDT7, OAF, OAT, OBP2A, OCEL1, OPLAH, PAICS, PANK1, PAQR7, PCYT2, PEX11A, PEX26, PGLYRP2, PHLDA1, PHYH,
PIGR, PIPOX, PKLR, PLIN2, PLIN5, PLLP, PLPP3, PM20D1, PNPLA7, PPARA, PPP1R3C, PRODH2, QPCT, RAB30, RAB5C, RDH16, RETSAT, RGS16, RHBG, RHOU, RMND5A, RNASE4, RNF103, ROPN1L, RPS6KA1,
RTN4, SAA4, SARDH, SCAP, SCARA5, SCARB1, SDR42E1, SERPINA12, SIRT3, SLC12A7, SLC16A2, SLC17A2, SLC22A7, SLC25A20, SLC25A22, SLC27A2, SLC2A2, SLC38A3, SNX17, SOCS3, SPNS2, SREBF1, SULT1B1, SUSD4, TARS1,
TENT5C, TFPI2, TKFC, TLCD2, TOB1, TSC22D1, TSTD1, TTC39C, UGT2A3, UGT3A1, UGT3A2, UOX, VNN1, VPS37A, ZSCAN26
